Organism: Homo sapiens
Source: Enrichr library LINCS L1000 Chem Pert Consensus Sigs
Set type: genes differentially expressed after treatment with a drug or compound
Resource: https://maayanlab.cloud/sigcom-lincs/#/Download

Up-regulated or higher (246):
ACSL5, ACTG2, ADAMTS1, ADD3, AGT, ALDH1A2, ALDOA, ALDOC, ALOX5AP, ANXA6, APOBEC3B, APOBEC3G, APOD, ARHGDIB, ARHGEF6, ARMCX6, ATP5F1E, BACE2, BIK, BMP4, BPIFA1, C1QA, CAMK1, CAMK2N1, CASP2,
CCL13, CCNA2, CD19, CD40, CD79A, CD99, CDC20, CDC25B, CDC42EP4, CDK1, CEACAM1, CHI3L1, CHI3L2, CHPT1, CKAP4, CKB, CLU, CNN3, CNP, COCH, COL6A1, COL9A2, CORO1A, CP, CRIP1,
CRYAB, CST6, CTSH, CXCL13, CXCR4, CYP4B1, DCP2, DCT, DDX3Y, DEFB1, DHRS2, DHRS9, DLK1, DNAJC12, DUSP10, ECHDC2, EIF1AY, EPHB2, EXOC1, EXOSC9, FABP6, FABP7, FAM107A, FASN, FGA,
FGB, FGG, FGL1, FOLR1, FOS, FOSB, FST, GABRP, GALC, GCHFR, GFAP, GNAS, GPM6B, GPRC5A, GPRC5B, GPX3, GSTT1, HAS2, HBZ, HMGN3, HNMT, HPGD, HS3ST1, HSD17B11, IDH2,
IDI1, IDO1, IFI27, IFI44, IFI44L, IFI6, IFITM1, IFITM3, IGFBP1, IKZF1, IL13RA2, INAVA, ITIH2, JCHAIN, KDM5D, KIF20A, KLF6, KLK12, KMO, KRT13, KRT15, KRT19, KRT23, KRT5, KYNU,
LAMA3, LCN2, LCP1, LGALS1, LMO4, LPL, LTF, LY6D, LY75, MAGEA3, MAGEA6, MAL, MALL, MAN1C1, MAP2K6, MAP7, MAPKAPK3, MATN2, MB, MBOAT7, MCAM, MCM5, MLF1, MLPH, MMP10,
MMP7, MRPS16, MS4A1, MT1M, MT3, MYCL, MZB1, NASP, NDRG2, NEBL, NES, NMU, NPC2, NR2F1, OAS1, P4HTM, PAX5, PCOLCE, PCOLCE2, PDE4DIP, PEBP1, PFKL, PGBD5, PHYH, PLAAT3,
PLBD1, PLK2, PLPP3, PLTP, PMEL, PNMA8A, POU2AF1, PPM1H, PRUNE2, PSCA, PTN, QPCT, QPRT, RAB13, RAB25, RARRES2, RBM3, RBP1, RBP4, RBPJ, RFC2, RGCC, RGL1, RHOBTB3, RHOH,
RNASE1, RPN2, RPS4Y1, RUBCNL, S100A2, SCGB1D2, SDC2, SEL1L3, SELENOP, SERPINA3, SINHCAF, SLC2A10, SLC39A4, SLC5A6, SLPI, SNX3, SORT1, SOX10, SPINK1, SPINK2, SRC, SSR4, STUB1, SUV39H1, TACSTD2,
TBX2, TCF4, TCL1A, TF, TFDP2, TGM2, TMEM158, TMT1A, TNFSF10, TPCN1, TSC22D1, TTYH1, TUBA1A, TUBB2A, TYRP1, USP18, VAMP8, VTCN1, WASHC4, ZBED2, ZBTB16

Down-regulated or lower (240):
ABCC4, ACVR1, ADGRE2, AGTR1, AKR1C3, ALDH18A1, ALDH1A1, ALG8, ANPEP, AOPEP, AQP3, ASPA, ASPN, AUTS2, BAG1, BASP1, BCAR3, BEX1, BGN, BTBD3, C1QTNF3, CA2, CACNA2D2, CALD1, CAPN2,
CCDC92, CCL20, CD36, CD55, CD93, CDIPT, CDKN1A, CEMIP, CES3, CGA, CIAPIN1, CITED2, CLEC2B, CNIH1, COL15A1, COL2A1, COMP, COX7A1, CPT1A, CRISPLD2, CUX1, CX3CR1, CYCS, CYFIP1, CYTL1,
DACT1, DAPK1, DDX3X, DLD, DLX2, DLX5, DMD, DNAJA3, DOK5, DPP4, DSG3, DSP, DST, DUSP7, EGR3, EIF1AX, EIF3J, EIF4G1, ERAP1, ERBB4, ETNPPL, F2RL1, FAP, FBLN2, FBN1,
FBN2, FCER1G, FDX1, FGF13, FGR, FIS1, FLRT2, FRY, GABRA2, GAS1, GBE1, GCH1, GHITM, GOLGA8A, GPER1, GREM1, GRIA2, HBB, HBD, HMG20B, HOXC6, HS3ST3A1, HSPA1A, HSPA9, IFNGR1,
IFRD2, IL1RN, IMPA2, ITGAM, ITPR3, ITPRID2, JAG1, KDM6A, LGR5, LONP1, LRRC59, LSM5, LTBP3, LYN, MAFB, MAN1A1, MAP1LC3B, MED1, MEF2C, MFAP3L, MFAP5, MPPED2, MYO1B, MYOF, NAT1,
NDUFAF4, NEFH, NEFM, NELL1, NINJ1, NLGN4X, NOD2, NR4A2, NTS, ODC1, OLFM1, OLFML2B, PAK1, PAM, PCNA, PCSK5, PGAM1, PI3, PIEZO2, PKP2, PLAC8, PLS3, PLXNC1, POGLUT2, PPBP,
PPM1A, PRKCI, PRKDC, PRNP, PRPF4, PSAT1, PTGIS, PTGS2, PTP4A1, PTS, PUS7, RABGGTB, RBM41, RCAN2, RCOR1, RGS10, ROBO1, RRN3, RRS1, RSF1, RTN1, S100A8, SCAF8, SCAMP1, SCD5,
SEC16A, SERINC5, SERPINB7, SETD6, SFRP4, SH3GL2, SIRPA, SLC22A5, SLC31A2, SLC35D1, SLC39A14, SLC4A4, SLC7A1, SLC7A11, SLC7A5, SLCO3A1, SMC1A, SNAP25, SNRK, SOAT1, SPAG9, SPP1, STK10, STMN2, STOM,
STXBP2, SULF1, SV2C, SYNJ2, SYT1, TAC1, TAF1D, TBXA2R, TCEAL2, THBS1, THBS2, TIMM13, TIMM9, TKTL1, TLR4, TMEM70, TOB1, TOM1L1, TPD52L1, TRAPPC13, TRIB3, TSPAN7, TSPAN8, TVP23B, USP7,
VDAC1, VDR, VNN1, VPS51, VSNL1, WTAP, XK, XPOT, YIF1A, ZC3H13, ZCCHC14, ZFAND1, ZMAT3, ZNF217, ZNF586

Gene set: Sapropterin
